Organism: Homo sapiens
Source: Harmonizome dataset Tahoe Therapeutics Tahoe 100M Perturbation Atlas
Set type: drug perturbation
Association: gene-drug perturbation associations by differential expression of gene following drug perturbation
Measurement: gene expression by RNA-seq

Increased expression (100):
BIRC3 CXCL8 PTMA LDHA HIVEP2 TRIO TOP2A TAF1D NPM1 NFKBIA WAC PPP1R15A IFIT2 YBX3 SET HNRNPH1 CANX CALM2 MKI67 HILPDA ECT2 BASP1 SMC4 ZFR PPP6R3
SOD2 CD44 CENPF UBB MYH9 HNRNPA2B1 HMGB2 ATP1B3 FNIP1 NR4A2 KIF4A DERA EGR1 ABL1 LCORL HDAC9 HJURP KIF5B RIGI RSRC2 RSRC1 NCEH1 TPX2 TMSB10 GPBP1
PDS5B NFKB1 ANKRD28 CKAP5 DNER STRBP PTMS PPIL4 DYNC1H1 CRIM1 DSCAM NAV3 ZC3HAV1 TMF1 ANXA2 RBM39 HNRNPC LRRFIP2 ZNF638 ANLN YWHAZ SAFB2 SREK1 ZNF670 SUGP2
SH3KBP1 CEP295 FLNA CENPE TNFAIP3 SPDL1 NUCKS1 RLF ZC3H11A SEC24A ATM HMMR FXR1 PDE8A DIAPH3 CXCL3 EIF4G2 ZBTB10 IPO7 RAI1 TBCA YME1L1 ABI1 SMARCA5 DDX10

Decreased expression (100):
- GAPDH (glyceraldehyde-3-phosphate dehydrogenase)
- MT2A (metallothionein 2A)
- ASPH (aspartate beta-hydroxylase)
- RPLP1 (ribosomal protein lateral stalk subunit P1)
- OSMR (oncostatin M receptor)
- VIM (vimentin)
- RPL23 (ribosomal protein L23)
- NF1 (neurofibromin 1)
- FTL (ferritin light chain)
- RPLP2 (ribosomal protein lateral stalk subunit P2)
- ERO1A (endoplasmic reticulum oxidoreductase 1 alpha)
- RPL35A (ribosomal protein L35a)
- ITGB1 (integrin subunit beta 1)
- SBF2 (SET binding factor 2)
- RBPJ (recombination signal binding protein for immunoglobulin kappa J region)
- VDAC1 (voltage dependent anion channel 1)
- MBNL2 (muscleblind like splicing regulator 2)
- ZEB1 (zinc finger E-box binding homeobox 1)
- PRELID2 (PRELI domain containing 2)
- ARL15 (ARF like GTPase 15)
- RPL12 (ribosomal protein L12)
- RPL17-C18orf32 (RPL17-C18orf32 readthrough)
- PFN1 (profilin 1)
- IKBIP (IKBKB interacting protein)
- GBE1 (1,4-alpha-glucan branching enzyme 1)
- FN1 (fibronectin 1)
- TXNRD1 (thioredoxin reductase 1)
- TBC1D5 (TBC1 domain family member 5)
- ZC3H13 (zinc finger CCCH-type containing 13)
- PTPN14 (protein tyrosine phosphatase non-receptor type 14)
- SIPA1L1 (signal induced proliferation associated 1 like 1)
- PDE4D (phosphodiesterase 4D)
- CFDP1 (chromatin remodeling protein CFDP1)
- TUT4 (terminal uridylyl transferase 4)
- GARS1 (glycyl-tRNA synthetase 1)
- OLA1 (Obg like ATPase 1)
- ZNF148 (zinc finger protein 148)
- ITGAV (integrin subunit alpha V)
- ETS1 (ETS proto-oncogene 1, transcription factor)
- WSB1 (WD repeat and SOCS box containing 1)
- NDRG1 (N-myc downstream regulated 1)
- FBXO11 (F-box protein 11)
- DDX56 (DEAD-box helicase 56)
- AGAP1 (ArfGAP with GTPase domain, ankyrin repeat and PH domain 1)
- PHIP (PHIP subunit of CUL4-Ring ligase complex)
- ATP11A (ATPase phospholipid transporting 11A)
- CALU (calumenin)
- SPG7 (SPG7 matrix AAA peptidase subunit, paraplegin)
- RPS13 (ribosomal protein S13)
- GPHN (gephyrin)
- ZBTB25 (zinc finger and BTB domain containing 25)
- TCF12 (transcription factor 12)
- TIMP1 (TIMP metallopeptidase inhibitor 1)
- ACTR2 (actin related protein 2)
- COPB1 (coat protein complex I subunit beta 1)
- RPL36A (ribosomal protein L36a)
- RAPGEF6 (Rap guanine nucleotide exchange factor 6)
- GLG1 (golgi glycoprotein 1)
- SOS1 (SOS Ras/Rac guanine nucleotide exchange factor 1)
- LNPEP (leucyl and cystinyl aminopeptidase)
- AREG (amphiregulin)
- SRP54 (signal recognition particle 54)
- SETD5 (SET domain containing 5)
- ZFP36L1 (ZFP36 like 1 zinc finger CCCH-type)
- ANKH (ANKH inorganic pyrophosphate transport regulator)
- GAN (gigaxonin)
- RPS25 (ribosomal protein S25)
- DYNLRB1 (dynein light chain roadblock-type 1)
- RB1CC1 (RB1 inducible coiled-coil 1)
- CEP350 (centrosomal protein 350)
- AKAP12 (A-kinase anchoring protein 12)
- ZC3H12B (zinc finger CCCH-type containing 12B)
- ZMYND8 (zinc finger MYND-type containing 8)
- ZNF292 (zinc finger protein 292)
- PIK3C2A (phosphatidylinositol-4-phosphate 3-kinase catalytic subunit type 2 alpha)
- IL1RAP (interleukin 1 receptor accessory protein)
- RASAL2 (RAS protein activator like 2)
- VTI1A (vesicle transport through interaction with t-SNAREs 1A)
- TENT2 (terminal nucleotidyltransferase 2)
- DEK (DEK proto-oncogene)
- ATXN2 (ataxin 2)
- WIPF2 (WAS/WASL interacting protein family member 2)
- DOCK7 (dedicator of cytokinesis 7)
- COG5 (component of oligomeric golgi complex 5)
- MAP1B (microtubule associated protein 1B)
- MYO9B (myosin IXB)
- HSPA9 (heat shock protein family A (Hsp70) member 9)
- PTK2 (protein tyrosine kinase 2)
- SLC4A7 (solute carrier family 4 member 7)
- GOLGB1 (golgin B1)
- STC1 (stanniocalcin 1)
- NBEA (neurobeachin)
- P4HB (prolyl 4-hydroxylase subunit beta)
- BLOC1S6 (biogenesis of lysosomal organelles complex 1 subunit 6)
- SCD (stearoyl-CoA desaturase)
- NEDD4 (NEDD4 E3 ubiquitin protein ligase)
- CREB1 (cAMP responsive element binding protein 1)
- RPS16 (ribosomal protein S16)
- PLOD2 (procollagen-lysine,2-oxoglutarate 5-dioxygenase 2)
- NAMPT (nicotinamide phosphoribosyltransferase)

Gene list: Harringtonine_SW 1271
Harringtonine perturbation in SW 1271 cell line (Tahoe Therapeutics)
